Negative regulators of SQSTM1 in H4
Homo sapiens, BioGRID ORCS

KO of the hit genes resulted in increased SQSTM1 expression as measured by FACs sorting of a GFP tagged SQSTM1

Cells: H4 (Glioma Cell Line)
Setup: Timecourse, 7 Days
Phenotype: protein/peptide accumulation
Library: CRISPRn (Hoffman and Nyfeler, 2016) (CRISPRn, knockout, Cas9)
Format: Pool, phenotype screen
Genes scored: 18007
Analysis: Log2 Fold Change (L2FC)
Hit criterion: Score.1 (Log2FC) >= 0.93
Study: DeJesus R (2016), PMID 27351204

Hits (100):
- ATG9A (autophagy related 9A): Log2FC 2.75
- RB1CC1 (RB1 inducible coiled-coil 1): Log2FC 2.64
- ATG7 (autophagy related 7): Log2FC 2.34
- ATG16L1 (autophagy related 16 like 1): Log2FC 2.34
- ATG3 (autophagy related 3): Log2FC 2.32
- ATG5 (autophagy related 5): Log2FC 2.19
- WIPI2 (WD repeat domain, phosphoinositide interacting 2): Log2FC 1.99
- MAP1LC3B2 (microtubule associated protein 1 light chain 3 beta 2): Log2FC 1.95
- MAP1LC3B (microtubule associated protein 1 light chain 3 beta): Log2FC 1.95
- ATG14 (autophagy related 14): Log2FC 1.87
- WDR45 (WD repeat domain 45): Log2FC 1.84
- NRBF2 (nuclear receptor binding factor 2): Log2FC 1.77
- UFL1 (UFM1 specific ligase 1): Log2FC 1.72
- RAB1A (RAB1A, member RAS oncogene family): Log2FC 1.69
- SBDS (SBDS ribosome maturation factor): Log2FC 1.67
- UFM1 (ubiquitin fold modifier 1): Log2FC 1.66
- BECN1 (beclin 1): Log2FC 1.62
- UBA5 (ubiquitin like modifier activating enzyme 5): Log2FC 1.57
- DPH1 (diphthamide biosynthesis 1): Log2FC 1.57
- TSC2 (TSC complex subunit 2): Log2FC 1.55
- RACK1 (receptor for activated C kinase 1): Log2FC 1.53
- ATG10 (autophagy related 10): Log2FC 1.51
- RPL10 (ribosomal protein L10): Log2FC 1.48
- UPF1 (UPF1 RNA helicase and ATPase): Log2FC 1.45
- INO80C (INO80 complex subunit C): Log2FC 1.44
- SPEN (spen family transcriptional repressor): Log2FC 1.44
- SRRD (SRR1 domain containing): Log2FC 1.43
- SMG5 (SMG5 nonsense mediated mRNA decay factor): Log2FC 1.41
- VPS33A (VPS33A core subunit of CORVET and HOPS complexes): Log2FC 1.39
- ATG4B (autophagy related 4B cysteine peptidase): Log2FC 1.37
- DNAJC24 (DnaJ heat shock protein family (Hsp40) member C24): Log2FC 1.37
- XRN1 (5'-3' exoribonuclease 1): Log2FC 1.36
- UPF3B (UPF3B regulator of nonsense mediated mRNA decay): Log2FC 1.34
- SMG1 (SMG1 nonsense mediated mRNA decay associated PI3K related kinase): Log2FC 1.34
- DYNLL1 (dynein light chain LC8-type 1): Log2FC 1.34
- UFSP2 (UFM1 specific peptidase 2): Log2FC 1.34
- ULK1 (unc-51 like autophagy activating kinase 1): Log2FC 1.34
- ATMIN (ATM interactor): Log2FC 1.3
- YAE1 (YAE1 maturation factor of ABCE1): Log2FC 1.29
- SOX11 (SRY-box transcription factor 11): Log2FC 1.28
- LTO1 (LTO1 maturation factor of ABCE1): Log2FC 1.28
- PIK3C3 (phosphatidylinositol 3-kinase catalytic subunit type 3): Log2FC 1.27
- TSC1 (TSC complex subunit 1): Log2FC 1.26
- ZZZ3 (zinc finger ZZ-type containing 3): Log2FC 1.26
- IL17REL (interleukin 17 receptor E like): Log2FC 1.25
- DNAJC2 (DnaJ heat shock protein family (Hsp40) member C2): Log2FC 1.24
- PCBP2 (poly(rC) binding protein 2): Log2FC 1.23
- GDI2 (GDP dissociation inhibitor 2): Log2FC 1.22
- ENO1 (enolase 1): Log2FC 1.21
- EPG5 (ectopic P-granules 5 autophagy tethering factor): Log2FC 1.19
- VPS16 (VPS16 core subunit of CORVET and HOPS complexes): Log2FC 1.19
- EFL1 (elongation factor like GTPase 1): Log2FC 1.18
- YEATS2 (YEATS domain containing 2): Log2FC 1.18
- SLC39A14 (solute carrier family 39 member 14): Log2FC 1.17
- CNOT4 (CCR4-NOT transcription complex subunit 4): Log2FC 1.17
- ABCF1 (ATP binding cassette subfamily F member 1): Log2FC 1.16
- UFC1 (ubiquitin-fold modifier conjugating enzyme 1): Log2FC 1.16
- TADA3 (transcriptional adaptor 3): Log2FC 1.16
- TRAPPC2L (trafficking protein particle complex subunit 2L): Log2FC 1.15
- ZNF217 (zinc finger protein 217): Log2FC 1.14
- UPF2 (UPF2 regulator of nonsense mediated mRNA decay): Log2FC 1.13
- VPS37A (VPS37A subunit of ESCRT-I): Log2FC 1.13
- U2AF2 (U2 small nuclear RNA auxiliary factor 2): Log2FC 1.12
- SMG7 (SMG7 nonsense mediated mRNA decay factor): Log2FC 1.11
- LCE2A (late cornified envelope 2A): Log2FC 1.1
- ATG12 (autophagy related 12): Log2FC 1.09
- HEMK2 (HemK methyltransferase 2, ETF1 glutamine and histone H4 lysine): Log2FC 1.09
- HSPA14 (heat shock protein family A (Hsp70) member 14): Log2FC 1.08
- DPH2 (diphthamide biosynthesis 2): Log2FC 1.08
- GTF3A (general transcription factor IIIA): Log2FC 1.07
- IPO11 (importin 11): Log2FC 1.07
- NOLC1 (nucleolar and coiled-body phosphoprotein 1): Log2FC 1.06
- AGPS (alkylglycerone phosphate synthase): Log2FC 1.06
- AP4B1 (adaptor related protein complex 4 subunit beta 1): Log2FC 1.06
- HNRNPH3 (heterogeneous nuclear ribonucleoprotein H3): Log2FC 1.06
- RAB43 (RAB43, member RAS oncogene family): Log2FC 1.04
- YJU2B (YJU2 splicing factor homolog B): Log2FC 1.03
- BBX (BBX high mobility group box domain containing): Log2FC 1.03
- STEEP1 (STING1 ER exit protein 1): Log2FC 1.03
- HEATR3 (HEAT repeat containing 3): Log2FC 1.02
- KLHDC7A (kelch domain containing 7A): Log2FC 1.02
- BRD4 (bromodomain containing 4): Log2FC 1.02
- AP4M1 (adaptor related protein complex 4 subunit mu 1): Log2FC 1.01
- BCAS3 (BCAS3 microtubule associated cell migration factor): Log2FC 1.01
- GCN1 (GCN1 activator of EIF2AK4): Log2FC 1
- TLCD3B (TLC domain containing 3B): Log2FC 0.99
- EIF3D (eukaryotic translation initiation factor 3 subunit D): Log2FC 0.99
- ATXN10 (ataxin 10): Log2FC 0.99
- TAF3 (TATA-box binding protein associated factor 3): Log2FC 0.97
- FUBP1 (far upstream element binding protein 1): Log2FC 0.97
- RPL29 (ribosomal protein L29): Log2FC 0.97
- CHTOP (chromatin target of PRMT1): Log2FC 0.97
- KEAP1 (kelch like ECH associated protein 1): Log2FC 0.96
- RPS12 (ribosomal protein S12): Log2FC 0.96
- TOR2A (torsin family 2 member A): Log2FC 0.96
- PRRC2A (proline rich coiled-coil 2A): Log2FC 0.95
- ALDOA (aldolase, fructose-bisphosphate A): Log2FC 0.94
- CINP (cyclin dependent kinase 2 interacting protein): Log2FC 0.94
- CCDC9 (coiled-coil domain containing 9): Log2FC 0.94
- ATP6V1F (ATPase H+ transporting V1 subunit F): Log2FC 0.93
